Gene set: CRCGN009_HEPG2_24H:I22
Species: Homo sapiens
Database: Harmonizome dataset Carcinogenome Chemical Perturbation Carcinogenicity Signatures
Description: n-(2-bromo-2-ethylbutanoyl)urea 2.53 um perturbation at 24 h in HEPG2 (Carcinogenome)
Set type: small molecule perturbation
Association: gene-small molecule perturbation associations by differential expression of gene following small molecule perturbation
Measurement: gene expression by L1000 assay

Increased expression (29):
ST3GAL5 HERC6 SFTPB MEST KLHL9 TBC1D31 MAP7 RRS1 GSTZ1 IKBKE KIF20A EGF DYRK3 MCM3 PPP4C LPAR2 HLA-DRA NUDT9 SRC CHN1 GNAI1 LDHC DIPK1A NUBPL TMEM254
BAX NCAPH PHOSPHO2-KLHL23 COPS7A

Decreased expression (23):
ZNF586, ERC2, YTHDF1, HERPUD1, TSPAN4, ABL1, C2CD5, ZW10, NGRN, CSK, ATP6V1D, YME1L1, TCTN1, PKIG, BIRC2, TLCD3A, CASP7, EDEM1, VTN, ILK, SLC35C1, ITGB1BP1, GDF3
